GSK3A
Homo sapiens, CM4AI KOLF21J CRISPRi Gene Perturbation Atlas, Harmonizome

Up-regulated genes (226):
ABCA4, ABCF1, ABHD16B, ALB, ALOX15, APOA2, APOD, ARHGAP36, ARL9, AVPR1A, BATF, BBS4, BCHE, BFSP2, BIRC3, BMERB1, BRCA1, C11orf16, C20orf144, C22orf42, CACNG1, CARD18, CATIP, CBFA2T2, CCN5,
CCNB3, CD28, CD300LF, CD300LG, CD3D, CD48, CD68, CDPF1, CIDEA, CORO6, COX7B2, CREM, CSF1R, CSRP3, CTCF, CX3CL1, DDX53, DENND1A, DERPC, DGCR6, DLK1, DMBX1, DMRT2, DNAJC8, DOP1B,
DTHD1, ELAVL4, EMC2, EML4, EPO, EPX, EVPL, EXOC4, FAM199X, FAM227B, FBXO47, FER, FMO5, FNDC8, FNDC9, FPR1, GABRA4, GATA5, GCNT3, GIPR, GLIPR1L2, GML, GNAT3, GOLGA8N, GPR6,
GSDMC, H2AC21, H2BW1, H3-7, HBZ, HELZ, HLF, HRCT1, HSPA1L, HSPB9, HTR3E, HUS1B, ICAM2, IFITM5, IFNK, IGFL3, IL27, IL9R, INSM1, ITGA10, ITGA11, KCNA5, KCNU1, KIAA0825, KIFC1,
KLHL33, KLK12, LAP3, LDLRAP1, LGALS2, LGSN, LIG3, LMAN1L, LOC122455340, LOC124902436, LOC124906892, LPA, LPP, LST1, LY6G6D, LY6L, LY96, LYZ, MAGEA12, MAGEA2, MAGEB3, MBOAT4, MC5R, MLST8, MS4A5,
MYEF2, MYH7, MYL4, NAP1L1, NGB, NIPAL4, NLRP10, NLRP6, NPAS4, NR0B1, NUAK2, NUP50, OLFM4, ONECUT3, OR10A2, OR10H1, OR2B6, OR56B2, OR6B1, OR8D4, OR9A2, OTOP3, PAGE4, PAX7, PCDHGA3,
PGA3, PIM2, PLAGL2, PLG, PLIN1, PNMA5, POU2AF1, PRM1, PRRT1B, PSMA8, PTGFR, PYCR3, RAB32, RASD2, RBL1, RDH8, REEP2, RHAG, RMP64, RPRD2, RTN4RL1, RYR3, SCN2B, SCRT1, SELE,
SERPINA11, SERPINB11, SIGLEC1, SIPA1, SLC17A5, SLC22A11, SLC25A28, SLC25A43, SLC35F3, SLC44A4, SLC51B, SLC52A1, SMIM42, SND1, SOWAHA, SOWAHB, SPATA31G1, SPATA9, SPDYE14, SPINK14, SPNS3, SRGN, SRSF6, SSH3, STK26,
STRA8, TAF3, TAS2R1, TAS2R46, TCEA3, TCF12, TDRD15, TFEC, THSD8, TIGIT, TM4SF20, TMCO5A, TMEM88, TNFSF13B, TRIT1, TRPV5, TSPAN32, TSPAN8, TTLL8, UBE2U, UQCC4, VWA1, VWA5B2, WNT7A, XCR1,
ZNF345
